BRD-K79619196_-666_HT29_6.0_h_10.0_um
Homo sapiens, Harmonizome dataset LINCS L1000 CMAP Signatures of Differentially Expressed Genes for Small Molecules

Set type: small molecule perturbation
Association: gene-small molecule associations by differential expression of gene following small molecule perturbation
Measurement: gene expression by L1000 assay

Increased expression (11):
ABCA1, ADA, AKR1C3, BCL11A, COPS7A, GSTA4, KRT7, SERPINB2, SLC47A1, SRC, TPD52

Decreased expression (7):
1060P11.3, DLK1, FCGBP, GPM6B, P2RX5, PLLP, SPINK1
